# K562 RUCAPARIB 10NM 24H

Organism: Homo sapiens
Source: Enrichr library Sciplex Drug Perturbation Signatures 2025
Set type: genes differentially expressed after treatment with a drug or compound
Resource: https://jaspar.elixir.no/

Up-regulated or higher (499):
RUFY2, TAC4, ATXN7L1, TRRAP, TOP2A, MSH6, RLF, DNAJC1, OCIAD1, TTC21B, ILRUN, P2RX1, TGOLN2, NUCKS1, MFGE8, OTUD5, HIPK2, SESN3, RPL19, TNIK, ZNF292, SERPINB6, HSPD1, LTBP1, PCM1,
PRAME, RPL8, TNFRSF1B, RPS5, MORC3, CXXC5, MKI67, TUBA1B, SH2B3, ZC3HC1, SRSF4, ATAD2, NUCB1, CD151, HMGA1, NFATC2, STXBP3, MRPS18C, PRMT3, PCMT1, FBXO9, MDK, POC1B, OAZ1, SF3B1,
KCNK1, PPP1R14C, NSD2, CYP20A1, STIL, KEAP1, YTHDF3, FBXL18, NDUFB9, PROC, RPS9, ATP11B, XPO1, DGKH, METTL5, RNF215, PPHLN1, CNBP, SCLT1, ACBD3, DHDDS, RPL13A, SEL1L3, NALF1, CSTB,
MYH10, VPS51, XPO5, THRB, KMT2C, SETX, UBAC1, RBFOX2, BLTP3B, ASCC1, PSMB7, TTC27, PDXDC1, KDM3A, ZRANB3, USP32, TFDP2, SUCLG2, PCNT, DDX52, MORF4L2, SH3BGRL3, CDK13, PAXBP1, KIF18A,
FXR1, CHAF1B, CBFB, REEP3, FARP2, SNIP1, HBG2, TWSG1, SCAI, NBAS, ASXL1, TRIM28, TLN1, EIF3E, CD63, GMPR, CD81, CFAP70, RNF138, ACACA, REST, CENPE, WARS1, OSBPL8, DNAAF9,
ACSM3, USP4, GIGYF2, TRPM7, PHF20L1, IQGAP1, PPM1F, CPED1, PPP1R9B, DHCR7, SIK3, KCNH2, SUCO, CENPC, SMURF1, MTDH, UBAP2, CD58, FBXO11, UBE2E1, PHF12, ELOF1, SLC38A10, CRK, RRBP1,
GOSR1, MAN1A1, TMCO1, RICTOR, FLOT2, FAM234A, SEPTIN6, CHIC2, RAB11FIP1, DBF4, MTREX, CLOCK, RNF216, SLC25A1, CADM2, YIF1B, LIN54, TMEM161B, MAP3K14, RNF24, HMGN1, HBG1, ITGA2B, ZNF800, MPG,
SDHB, NUP214, DCAF6, ZFP91, PARP1, KMT2E, TMEM164, PIK3CB, ATG7, MPZ, ZNF106, PSMD4, H2BC11, GPR137, PRKX, MED14, SLC6A8, KPNB1, GOLIM4, EXOC6, BRD4, AARS1, ACSL4, GALNT10, RPS6KA3,
UBE3C, PLIN3, KCTD20, LAMP2, PHF3, BCL2L1, TNRC18, ERC1, HECTD1, RHAG, GATA1, MICU1, ARID1A, ESCO2, KIFC1, SCAF11, RPS8, MARCHF6, JMJD6, ATP6V0D1, MDH2, SLCO2B1, ARHGEF12, GLO1, LSM4,
PDLIM5, PARP4, ST3GAL2, NSRP1, TAX1BP1, CFLAR, HIBADH, NDUFAF2, TM9SF3, STT3B, INSIG1, SDCCAG8, NUP210, MBTD1, ZMYM2, GRB10, DHX57, ACTG1, CPPED1, CKAP5, LYPLAL1, LOC112694756, ABHD2, METAP2, KRT8,
SQLE, SREBF2, MCM7, EPB41, NDUFV3, ZBTB20, TFR2, PLAGL1, GAPDH, NQO2, SYNJ2, CFAP97, ATRX, SMIM44, RNGTT, ADAMTS14, DOCK8, ANKS6, BRAF, PTK2B, RFX2, GNGT1, TPM4, DEK, CHCHD3,
TPX2, IPO5, AFF4, AGAP1, NFE2, FHIT, NMT1, KLF3, CR1L, EZH2, FDPS, RPLP0, ENO1, ANKRD12, SHCBP1, IGFBP4, ABCC4, PRP4K, STXBP5, DAD1, RAB5A, SCARB1, CTNNB1, NEU3, RDX,
BRCA1, NCOA1, MARCHF7, LGALS1, TUFM, USP15, MYO9A, MEIS1, PTPN1, SPCS3, CUX1, DNAH14, RSRP1, SELENOF, BBX, EIF3B, PDPR, ATP1A4, HBA1, NDUFA5, MYCBP2, SON, LMTK3, MYO9B, ZFAND6,
SEC31A, CLCN3, ZBTB38, TALDO1, RPL14, TAGLN2, HIF1A, FAM193B, RPL18, COX4I1, VPS26A, NCAPD3, VDAC2, ASH2L, P4HA1, KANSL1, IL23R, SLC25A37, SCFD1, EIF4B, RAB1A, FBXL20, USP20, EMC3, DSTYK,
ZCCHC7, BTBD9, STON2, EDEM3, COLGALT1, DYRK1A, KHDRBS1, RCOR1, EIF4G1, KIF4A, MUSK, ANAPC10, USP21, TRIP12, ANK1, NIBAN1, KCNMB3, EPC2, PRKCB, CREM, BICRAL, CBFA2T3, NFATC3, TESK2, UBE2D2,
USP8, ADGRL1, CENPF, BORCS5, RIOK3, RTTN, RBM15, GABRG3, SURF4, EIF3A, RHOC, ZNF846, YWHAZ, RNF213, NSUN6, RERE, SSBP2, COPA, CYTH3, MDM4, PHGDH, DOK3, PTPRJ, SELENOI, LETMD1,
PDE3B, SMC4, DYM, NBPF12, SDHC, PIKFYVE, ZNF407, FANCA, TBL1X, PDHX, DNAJC7, ZC3H14, MEF2C, DNM1, CHCHD2, CDC42SE2, EGF, NCAPD2, NDC80, ANK3, ATP2A3, ACTR3C, SF3B5, H2AC6, TAOK3,
UBA2, KDM4C, MACC1, U2SURP, CDK6, ZC3H7B, NEDD4L, PIP5K1A, GIT2, PRRC2C, MACROH2A1, EPRS1, GSE1, SRBD1, YARS1, SPTLC2, TATDN1, LPIN1, UTP6, NAA35, STMP1, DCAF7, SACK1A, NOL9, RCSD1,
ACVR1, DOT1L, BMP2K, PRR11, CAP1, NPL, KDM6A, TCP1, SORCS1, PEBP1, GAB2, RAB33B, REDIC1, MTPN, AFG2A, SLC10A7, TP63, EPS15, CCNF, DMD, CSDE1, CSNK1A1, ITGA5, PIAS1, WSB1,
CELF1, POLK, WDR33, AP3B1, GLE1, ELP4, ANO10, DDX6, PAPOLA, LMAN1, DNAJC6, SFTPA2, PPA2, EXOC5, ELF2, ESYT1, MSMO1, NOSTRIN, PHACTR2, ZSCAN5A, PRKN, SQSTM1, RAP1B, DHCR24

Down-regulated or lower (499):
AAK1 ABCA7 ABHD18 ABL1 ABL2 ACAP2 ACER3 ACO2 ACTN1 ACTN4 ADGRE2 ADGRV1 AFDN AFF1 AFTPH AGPAT4 AHDC1 AHNAK AIG1 ANAPC1 ANKRD27 ANXA2 AP2A2 ARHGAP12 ARHGAP17
ARHGAP21 ARHGEF3 ARID2 ARID3B ARL15 ARL8B ARPC5 ASCC3 ASF1B ASH1L ASPH ATAD2B ATP11A ATP5F1B AUH AVL9 BABAM2 BCAS3 BCAT1 BICD1 BLM BRAT1 BRD10 BRIP1 BRK1
BRWD1 BTBD10 BTRC BUD23 C2CD5 CABIN1 CALN1 CAMK2G CAPN2 CAPZA2 CAPZB CARD11 CASP10 CBL CCDC125 CCDC57 CCDC59 CCNK CCNL2 CCNY CD44 CD46 CDC27 CDC42SE1 CDK17
CDR2 CELF2 CENPP CEP350 CERT1 CFAP161 CFDP1 CFH CGGBP1 CHD7 CHD9 CHEK1 CHMP4B CLIP1 CMBL CMPK1 CMSS1 CMTM4 CNNM2 CNST COA1 COG5 COMMD10 COMT CORO2A
CPEB1 CRADD CRKL CSNK2A2 CTCF CTNNA1 CUL3 CUL4A CWC27 DAPK1 DARS1 DAZAP2 DCAF5 DCHS2 DEAF1 DENND1A DENND5A DESI2 DFFA DGLUCY DIP2B DLGAP3 DMXL2 DNA2 DNAH8
DNAJC2 DNMT3B DPY19L1 DTL DYNC1H1 E2F3 ECPAS EFTUD2 EIF2AK2 EIF3I EIF5B EIPR1 ELK4 ELL EML4 ENOX2 ENPP3 ERC2 ERCC8 ERP44 ESCO1 ESRRB EXOC4 EXT1 FAF1
FAM13A FAM168B FAN1 FANCD2 FANCI FAU FBH1 FNDC3B FOXK1 FOXK2 FOXRED2 FRYL GALK2 GATAD2B GATB GGNBP2 GLYR1 GNAS GNPAT GNPDA1 GOLGA4 GPATCH8 GSPT1 GSR GTF2B
GTF2E2 GTF2IRD1 HBP1 HDLBP HEATR1 HECTD4 HNRNPF HOMER1 HP1BP3 HPCAL1 HSDL2 HSP90AA1 HSP90B1 HSPA5 HSPB1 HUWE1 HYOU1 IFRD1 IKZF1 IMMP1L IMMP2L IMMT INPP5B INTS6 INTS9
ITFG1 JAK1 KANK2 KARS1 KAT6B KCNQ5 KDM2A KHSRP KIAA1328 KIAA1958 KIF20B KIFC3 KLHDC10 KMT2A KRI1 KRT18 LARP4 LARP4B LARS2 LGR4 LIN28B LMBR1 LNPK LRBA LRCH3
LRPPRC LRRC61 LRRC8B LUC7L LUC7L3 MACF1 MAML3 MAP3K20 MAP3K3 MAP4 MAPK1 MAPKAP1 MARCHF3 MAZ MBD5 MBNL2 MCPH1 MCU MECP2 MED12 MED15 MED27 MEIS2 MFN2 MGA
MGAT5 MIER1 MKLN1 MRPL13 MRPS35 MRTFA MRTO4 MSI2 MTHFD1L MTIF2 MTOR MXI1 MYB MYO16 MYO1D MYO3B NACA NAE1 NBEAL1 NCAPG2 NCOA3 NCOA6 NCOR1 NDE1 NDUFS1
NDUFS4 NF1 NFAT5 NFIA NFYC NGLY1 NIPSNAP1 NKTR NLRP1 NOP58 NPAT NR2C1 NSD1 NUP98 PAICS PARD3 PDCD11 PDE8A PDIA3 PELI1 PGAP6 PGRMC2 PHF14 PHF21A PHIP
PHTF2 PHYKPL PI4KB PIBF1 PICALM PIGU PKP4 PLCB1 POLA1 POLG2 POLR3G POTEF PPIB PPM1G PPM1H PPP2R5E PPP3CA PRELID2 PRKAR2A PRKAR2B PRKCA PRKCI PRKRIP1 PRRC2B PSMD5
PTPN2 PTPN4 PTPRS PUM3 PUS7 PWWP2A QPRT R3HDM2 RABGAP1L RAD9A RALGAPA1 RAPGEF5 RASSF3 RBM20 RBM26 RBM33 RBM6 RCL1 RDH11 RELN RESF1 REV3L RHOA RHOBTB3 RHOT1
RNF149 ROCK2 RORA RPAP2 RPL22 RPL28 RPL35 RPL4 RPS16 RPS19 RTN3 RTN4 RUFY1 SACK1D SBF2 SBNO1 SCAP SCFD2 SCN9A SEC11A SEC16A SEC63 SENP7 SEPTIN9 SERPINB9
SFXN5 SIPA1L1 SLC11A2 SLC1A5 SLC20A2 SLC25A17 SLC25A2 SLC25A21 SLC25A36 SLC25A42 SLC29A2 SLC30A9 SLC35E3 SLC35F2 SLC37A3 SLC38A7 SLC44A4 SLC9A1 SMARCA2 SMG6 SMU1 SMYD3 SND1 SOS1 SPATS2L
SPPL3 SPTBN1 SRMS SRPK1 SSH2 ST3GAL3 STAT5A STAU2 STK24 STXBP4 SUN1 SYNRG TAF15 TASOR2 TCF7L2 TEAD1 TENT4B TET1 TEX15 TFF1 TFPI TFRC TGFB1 TGFBR3 THSD4
TIMELESS TIMM44 TIMP1 TJP1 TMEM131 TNFAIP8 TNKS TNPO2 TNPO3 TOP3B TOP6BL TOR1AIP2 TOX4 TPST2 TRAK1 TRAPPC10 TRAPPC9 TRIM24 TRIM33 TTC14 TTC28 TTC7B TUBA1C TXNRD1 TYW1
UBE2H UBE2R2 UBE3D UBE4B UBL4A UBP1 UBR5 UBXN7 UFD1 UNC13D UPF2 UQCRH URB1 USP14 USP25 USP3 USP37 VAPA VARS1 VCL VEZT VKORC1L1 VPS13B VPS13D VPS72
VTI1A WDR45 WIPF2 WWC2 WWOX WWP2 XPR1 XRCC5 XYLB YIPF4 YLPM1 ZC3H8 ZCCHC8 ZDHHC20 ZEB2 ZFAND3 ZFPM2 ZFYVE16 ZFYVE9 ZMYND8 ZNF367 ZNF398 ZNF609 ZYG11B
